Organism: Mus musculus
Source: KnockTF
Method: differential expression after knockdown or knockout of a transcription factor or cofactor; direction is not given

Most changed genes, in the source's order (200):
Mir678, Fam151a, Mir29c, Slc5a2, 4932702P03Rik, Ugt1a10, Ugt1a1, Ugt1a9, Ugt1a2, Ugt1a5, Raet1b, Mir1892, Mir5114, H2-Q6, Insl3, Prdx6b, Il4i1, H2-Q9, H2-Q8, Tuba3a, Tuba3b, Pira2, Gm6370, Gm3404, Serpina3m,
Marcksl1-ps4, BC048507, Hoxb4, Gm7104, Mir5122, Gm14496, Gm3409, Alyreffm9, Ivl, Kcna10, Alyreffm4, Mir1903, Ugt3a2, Acnat2, H2-M10.6, Gm1995, Ssxb13, Vmn2r6, Gm20831, Sectm1a, Or2ak6, Tex101, Gm20877, Ssty1, Gm6578,
Vmn2r48, Gdf1, 4933406F09Rik, Sirpb1a, Oas1f, Vmn2r35, Gm20815, Dpep1, Mov10l1, Cyp4f40, Nxf3, Ssxb5, Vmn2r51, Ssty2, Mir1897, Krt35, Gm6408, Defb2, Speer1h, Speer1m, Gm4884, Rhox5, Serpina3j, Gm11166, Pira6,
H2-M10.4, H2-T27, Mir770, Cyp2d10, Ube2d2b, Dppa1, Btnl4, Rnf183, Gm20871, Krtap5-5, Ffar4, Xlr4c, Gm20747, Fkbp6, Speer5-ps1, Krt33b, Serpinb1c, Pira1, Gm4262, Psg20, Slc34a3, Hgfac, Speer4c2, Psg23, Xlr4a,
Pkd1l2, Cox8b, Slc22a19, Xist, I730030J21Rik, Trap1a, Gm5934, Mgam, Lilra6, Strc, 4933409K07Rik, Ren1, Mc2r, Vmn1r16, Ms4a1, Gfi1, Uba1y, Spata25, Crygs, Vmn2r52, Tat, Vmn2r60, Ttll2, Cyp2d40, 2310001K24Rik,
4930592I03Rik, Or2k2, Mup13, Rbp3, Slc5a8, Vmn2r3, Tex16, Nxf2, Gm19757, Gys2, Mir433, Prss41, 2610528J11Rik, Gm16548, Hus1b, Ugt1a6b, 5430437J10Rik, Ttll10, Itih4, Vpreb1a, Klrb1b, Akr1b7, Ccl5, Hamp2, Trib3,
Cimip1, Slfn1, Fbxw24, Fpr2, Vmn2r88, Unc93a, Lctl, H2-M10.5, Mmp12, Slco1a8, Cyp2b19, Ubtfl1, Gm20756, Cxcl10, Ssxb9, Scnn1b, Mroh4, Ccl7, Scpppq1, Gltpd2, Fam170b, Abcb11, Krt14, Skint7, Trim69,
Snora16a, Nr5a2, A230001M10Rik, Matn1, Krt33a, Nlrp2, Prss38, Mir682, Gm7168, 4933404K08Rik, Slco1a6, Mir671, Sly, Gdf15, Igfals, Clcnkb, Gm8579, Vmn2r47, Ssxb2, Pon1, Topaz1, Pkp3, Hsd17b14, Vmn2r5, Cyp2a4

Perturbed factor: Dnmt1 (DataSet_11_329)
